# PCDHB2

Organism: Homo sapiens
Source: Harmonizome dataset CM4AI KOLF21J CRISPRi Gene Perturbation Atlas
Set type: gene perturbation
Association: gene-gene perturbation associations by differential expression of gene A following perturbation of gene B
Measurement: gene expression by RNA-seq

protocadherin beta 2. This gene is a member of the protocadherin beta gene cluster, one of three related gene clusters tandemly linked on chromosome five. The gene clusters demonstrate an unusual genomic organization similar to that of B-cell and T-cell receptor gene clusters. The beta cluster contains 16 genes and 3 pseudogenes, each encoding 6 extracellular cadherin domains and a cytoplasmic tail that deviates from others in the cadherin superfamily. The extracellular domains interact in a homophilic manner to specify differential cell-cell connections. Unlike the alpha and gamma clusters, the transcripts from these genes are made up of only one large exon, not sharing common 3' exons as expected. These neural cadherin-like cell adhesion proteins are integral plasma membrane proteins. Their specific functions are unknown but they most likely play a critical role in the establishment and function of specific cell-cell neural connections. [provided by RefSeq, Jul 2008] (NCBI Entrez Gene Database, 56133)

Increased expression (239):
HEATR9, PLXNB3, GPR26, TAL2, SLC23A3, TRIM73, TRIM77, RFPL3, GADL1, GNAT3, NLRP10, SSTR3, PAX7, BTN1A1, PPBP, FABP1, TRIM15, DNASE1L2, TNNI1, SH2D6, ZNF560, KCNJ8, PAX6, GMFG, OR2AJ1,
BMP3, MYO16, OR4D9, ATG4A, HMX1, GYS2, C2orf78, TPPP, MAS1, HIC1, DIO1, BFSP2, TMEM217, CCDC38, S100A1, LGR5, GNRH2, MISP, MUC20, GPAA1, CRYGA, CRYGN, BOLA2, ADGRE3, SPMIP9,
DUSP8, OTOR, COMMD3, IFIT1B, ASB4, GPR37L1, TBX10, DYNLRB2, ABCA9, GATA3, UNC5CL, AANAT, PRR20G, ANKRD42-DT, PRRT1B, CTXND1, CFAP141, ALPG, STING1, SQOR, ELFN2, MCHR1, C7orf57, KLRF1, SPATA31G1,
ZNF98, USH1G, PRLHR, FOLR1, ENPP3, CFAP74, SLC5A7, MS4A4E, SLC26A4, LBHD1, CPED1, SH3TC1, GDF10, TPTE, AWAT2, AMHR2, C3orf80, CCR6, CLDN9, CCDC13, NKX2-5, RXFP2, FGF4, CISH, GAS2L2,
MEIS1, KCNS1, AQP7, ESPNL, KCNA7, SERPINB7, CTAGE4, CERKL, EXTL1, PMP2, OR6C74, MCIDAS, CCDC159, ZNF132, THBD, MRGPRE, OXGR1, GCOM1, IL21R, DEFB135, FBXL22, ASTL, CHIT1, ITGB6, CCNI2,
GCGR, PRSS33, GRIN3B, PPP1R14D, HPX, TMEM204, SULT2A1, C11orf16, TRIM50, FIBIN, TYR, FOXE3, NPY2R, TCF21, HEPACAM, ASCL2, GALNT5, RTN4RL1, SLC18A1, LPA, CLCNKB, GALNTL5, OR52N2, OR51I2, OR52N4,
TEX38, CFB, CXorf49C, ANGPTL7, FNDC9, TWIST1, LKAAEAR1, NUTM2A, ACADS, SLITRK2, FGF8, LST1, NTSR2, GJB4, CPLANE1, GTF2H2C, SLC13A5, FAM24B, GMEB1, MYEF2, XAB2, TPST2, PPIP5K1, PGD, SNX10,
COPZ1, RAB1A, SIRT6, TCEAL4, ACAT1, SAMD1, TIMM50, TNFSF13, GHDC, PPP1R1B, TGOLN2, FGF11, APH1A, ZNF395, AP2A1, SPDYE2B, BMERB1, TUBA4A, CLDN20, ATP6V1C2, RNASE4, FPR2, SLITRK1, LARS1, SLC35F2,
ART5, FASTKD4, NKAIN2, NR4A3, KCNH5, EIPR1, BACE2, SMAD6, ABI3, SLC35A2, COQ8A, SRPRB, SLC4A4, PABPC4L, USP40, PRRC2A, NT5E, CCNI, SPMIP3, ZNF285, COL6A3, MAMDC4, SUCLA2, PFN2, F8,
KIF21B, RP9, SNX15, WDR90, SLC12A9, MESD, SYT3, WIPF3, GTPBP3, ACAA1, RPS19, ZBTB9, AGTPBP1, CERCAM

Decreased expression (111):
GDNF, HAL, POTEI, ZNF404, ABCA12, ACKR2, ZNF528, PSPN, ZNF471, AHSG, OR10AG1, SAXO5, NDRG1, KLHL35, PCDHB2, FOXD1, ACTA1, PTCD1, STYK1, ESR1, H3C1, SMIM36, WFDC6, DRD2, CHCT1,
KASH5, MYOCOS, AQP4, TMEM253, ALKAL1, KCNK2, ART4, IGFBP7, TTLL10, P2RX1, HLA-DMB, SCN3B, GABPB1, PTH2R, H2BC17, NUP37, CDCA2, REN, ACBD6, CENPE, CCN2, NAPEPLD, MEX3B, ZNF852, ZBTB33,
ST3GAL5, ZMYM6, STYX, PRKG1, THAP9, MRPS30, METTL4, PGF, EBI3, NYNRIN, CETN3, CAMSAP3, C17orf58, ZNF451, DUOX1, RDH10, SLC13A3, ST3GAL4, RRP1B, CCNK, CNOT12, OVCH2, TFF3, CSGALNACT2, CHD5,
VARS1, ZHX2, MCEE, DYSF, SLC16A6, MEIOB, UNC5A, H2BC10, KCTD21, SLC46A1, SFXN3, SURF2, ZKSCAN4, TAF9, SUN1, PINLYP, IFRD2, LRRN3, GTPBP8, IGHMBP2, SCAF8, ZNF85, TMEM120B, CCDC71L, TBX6,
GPD1L, ACVR2A, LYRM2, MYH11, PHYHIP, SELENOT, RSPO2, MT1E, ZNF468, PHTF1, XYLT1
